# BRD-K65955264_-666_HEPG2_6.0_h_10.0_um

Organism: Homo sapiens
Source: Harmonizome dataset LINCS L1000 CMAP Signatures of Differentially Expressed Genes for Small Molecules
Set type: small molecule perturbation
Association: gene-small molecule associations by differential expression of gene following small molecule perturbation
Measurement: gene expression by L1000 assay

Increased expression (77):
- 1060P11.3
- ADIRF (adipogenesis regulatory factor)
- AKAP12 (A-kinase anchoring protein 12)
- AQP3 (aquaporin 3 (Gill blood group))
- ATF3 (activating transcription factor 3)
- BEX3 (brain expressed X-linked 3)
- BHLHE40 (basic helix-loop-helix family member e40)
- BTG2 (BTG anti-proliferation factor 2)
- C2CD2 (C2 calcium dependent domain containing 2)
- CCN1 (cellular communication network factor 1)
- CCN2 (cellular communication network factor 2)
- CDH3 (cadherin 3)
- CEACAM6 (CEA cell adhesion molecule 6)
- CELF2 (CUGBP Elav-like family member 2)
- CHIC2 (cysteine rich hydrophobic domain 2)
- CXCL14 (C-X-C motif chemokine ligand 14)
- CYP4B1 (cytochrome P450 family 4 subfamily B member 1)
- DDIT3 (DNA damage inducible transcript 3)
- DDIT4 (DNA damage inducible transcript 4)
- DLC1 (DLC1 Rho GTPase activating protein)
- DUSP1 (dual specificity phosphatase 1)
- DUSP6 (dual specificity phosphatase 6)
- EDN1 (endothelin 1)
- EGR1 (early growth response 1)
- ETS2 (ETS proto-oncogene 2, transcription factor)
- F2RL1 (F2R like trypsin receptor 1)
- FABP4 (fatty acid binding protein 4)
- FGFR4 (fibroblast growth factor receptor 4)
- FILIP1L (filamin A interacting protein 1 like)
- FOSB (FosB proto-oncogene, AP-1 transcription factor subunit)
- G0S2 (G0/G1 switch 2)
- GADD45A (growth arrest and DNA damage inducible alpha)
- GADD45B (growth arrest and DNA damage inducible beta)
- GEM (GTP binding protein overexpressed in skeletal muscle)
- GYPC (glycophorin C (Gerbich blood group))
- H2AC6 (H2A clustered histone 6)
- H2BC8 (H2B clustered histone 8)
- HBB (hemoglobin subunit beta)
- HBEGF (heparin binding EGF like growth factor)
- HCAR3 (hydroxycarboxylic acid receptor 3)
- HES1 (hes family bHLH transcription factor 1)
- HOPX (HOP homeobox)
- HPGD (15-hydroxyprostaglandin dehydrogenase)
- ID3 (inhibitor of DNA binding 3)
- IER2 (immediate early response 2)
- IER3 (immediate early response 3)
- IGFBP2 (insulin like growth factor binding protein 2)
- IGFBP7 (insulin like growth factor binding protein 7)
- ITGA3 (integrin subunit alpha 3)
- JUN (Jun proto-oncogene, AP-1 transcription factor subunit)
- JUNB (JunB proto-oncogene, AP-1 transcription factor subunit)
- KLF6 (KLF transcription factor 6)
- KLHL24 (kelch like family member 24)
- LAMP5 (lysosome associated membrane protein 5)
- LPL (lipoprotein lipase)
- MAFF (MAF bZIP transcription factor F)
- MAOA (monoamine oxidase A)
- MMP7 (matrix metallopeptidase 7)
- MYC (MYC proto-oncogene, bHLH transcription factor)
- NEDD9 (neural precursor cell expressed, developmentally down-regulated 9)
- NFKBIA (NFKB inhibitor alpha)
- NR4A1 (nuclear receptor subfamily 4 group A member 1)
- PLA2G2A (phospholipase A2 group IIA)
- POLD4 (DNA polymerase delta 4, accessory subunit)
- RGS1 (regulator of G protein signaling 1)
- SCGB2A1 (secretoglobin family 2A member 1)
- SERPINE1 (serpin family E member 1)
- SPARCL1 (SPARC like 1)
- SPRY1 (sprouty RTK signaling antagonist 1)
- STK10 (serine/threonine kinase 10)
- SYT1 (synaptotagmin 1)
- TFPI2 (tissue factor pathway inhibitor 2)
- UPP1 (uridine phosphorylase 1)
- VWF (von Willebrand factor)
- XIST (X inactive specific transcript)
- ZFP36 (ZFP36 zinc finger CCCH-type)
- ZFP36L1 (ZFP36 like 1 zinc finger CCCH-type)

Decreased expression (36):
- MRFAP1L1 (Morf4 family associated protein 1 like 1)
- VAT1 (vesicle amine transport 1)
- GCA (grancalcin)
- AMFR (autocrine motility factor receptor)
- RSRP1 (arginine and serine rich protein 1)
- TCN1 (transcobalamin 1)
- FBXO9 (F-box protein 9)
- SLC4A4 (solute carrier family 4 member 4)
- TSPYL4 (TSPY like 4)
- MAT2A (methionine adenosyltransferase 2A)
- MARCKSL1 (MARCKS like 1)
- KHDC4 (KH domain containing 4, pre-mRNA splicing factor)
- SLC39A6 (solute carrier family 39 member 6)
- ADCY1 (adenylate cyclase 1)
- LUC7L3 (LUC7 like 3 pre-mRNA splicing factor)
- DMXL2 (Dmx like 2)
- KIF20A (kinesin family member 20A)
- KLK11 (kallikrein related peptidase 11)
- CALML4 (calmodulin like 4)
- CPS1 (carbamoyl-phosphate synthase 1)
- CDC14B (cell division cycle 14B)
- SERPINA1 (serpin family A member 1)
- TNFRSF11B (TNF receptor superfamily member 11b)
- KYNU (kynureninase)
- DLK1 (delta like non-canonical Notch ligand 1)
- TUBB2A (tubulin beta 2A class IIa)
- SMCO4 (single-pass membrane protein with coiled-coil domains 4)
- LTF (lactotransferrin)
- WSB2 (WD repeat and SOCS box containing 2)
- LINC00342 (long independently transcribed non-coding RNA 342)
- GRIA2 (glutamate ionotropic receptor AMPA type subunit 2)
- PDZK1 (PDZ domain containing 1)
- NQO2 (N-ribosyldihydronicotinamide:quinone dehydrogenase 2)
- KIF5C (kinesin family member 5C)
- CXCL12 (C-X-C motif chemokine ligand 12)
- INPP4B (inositol polyphosphate-4-phosphatase type II B)
